# STK33 knockdown human GSE15151 sample 1889

Organism: Homo sapiens
Source: Enrichr library Gene Perturbations from GEO
Set type: genes differentially expressed after knockdown, knockout, mutation or overexpression of the named gene
Resource: http://www.ncbi.nlm.nih.gov/geo/

Up-regulated or higher (310):
TMSB10, GNG10, ADRM1, CDC42, CCNA1, CDKN1B, SAT1, RGS19, SNHG16, SEC61G, MAFB, PSMA6, MT-CO1, SLC20A1, NMI, PRC1, NCF1C, DYNLL1, CAP1, NDUFB4, EEF1D, IER2, RPS19, ZFAS1, FAU,
TYROBP, ATP6V0B, MT-ND2, EIF4G2, THBD, PPIB, AP2M1, UCP2, CES1, GSTO1, RPL15, FABP4, EFR3A, C6orf62, GNG5, ARPC1B, BTG1, H2AC6, GABARAP, JUND, CPOX, LAMTOR1, BLOC1S2, UBA52, DHX15,
RPS11, UBC, NFXL1, SKA2, FCER1G, PUF60, PTPRC, MRPS6, DCTN6, RAB11FIP1, UBB, MAPK6, PTTG1IP, EIF4H, CA2, PPP1CA, PIR, TMBIM6, TIMP1, LGALS1, CCT3, GMFB, MGAT4B, MORF4L1, CHMP5,
HSP90AA1, GLA, ANXA2, SH2B3, RNASEK, S100A4, SERINC1, RACGAP1, BRD2, FTL, PPP1R15B, AP2S1, ATP6V1A, PSMC3, ABHD3, IL1B, TMSB4X, SLC25A6, CDKN3, LTAP1, RGS2, PGD, KLHL2, GABARAPL2, PSAP,
SDCBP, SKP1, MMADHC, RSL24D1, ARF4, SHCBP1, PTGES3, LCP1, TPT1, ZFP36, LOC100505937, HIF1A, FABP5, PSMB3, HSPA1A, PSMB2, MYL6, KIF5B, NEAT1, PSMB7, CBFB, PLIN2, POLR2E, IFNGR2, HADHB,
S100A11, RPN2, PFDN5, EIF1, PRG2, ATP5MK, PSMD4, FTH1, FTH1P5, RNF13, MRPL53, APLP2, PIM3, RABGGTB, CD99, MRPL18, SPPL2A, UBE2S, PKIB, CCL3, RESF1, ITM2B, GPX1, PPIF, ACTB,
FGL2, MPEG1, DAD1, SLC38A2, PSMB5, HLA-G, RCSD1, ARL6IP5, ACTR2, PSMB4, SSR2, TBCA, UQCRQ, SELENOS, TSG101, HLA-B, NDUFA13, MAPRE1, TRIB1, RBM3, ATP6V0D1, SELENOK, PARP4, PDZD11, ADIPOR1,
MRFAP1, NFKBIA, TRAPPC8, GRN, CCND3, MFSD1, STX12, CCL4, PSMD14, CKLF, NCF1, PLP2, COX7C, EGR1, CFL1, NEDD8, RNF149, TNFRSF10B, DBI, TXNIP, SLA, LYN, GLRX, CD164, CEBPB,
ANKRD22, HMGN2, MT-CO2, EEF2, ANXA2P2, EIF4A1, MCL1, GOLGA7, ATP6V0C, AHRR, CYTIP, LAPTM5, RPL13AP6, ATF4, RNF11, PYCARD, MMP9, PSMB1, TRMT5, CXCL8, MYO1F, GLO1, VIM, LAPTM4A, KIAA0232,
C11orf58, TOMM5, RPL11, CD81, TOMM6, STIP1, SRP14, NPTN, LBR, ARPC3, TM9SF2, MORF4, SGK1, LAMTOR5, RAB5IF, NAMPT, GRB2, LY96, ATP6V1B2, IPO7, PSMC5, KIAA1191, EIF1B, PSMC4, SNRPD3,
ACOT13, PFN1, CLIC1, SPP1, PRDX1, ITGB2, CLTA, H2AC19, PSMC6, SH3BGRL3, TKT, PAN3, DUSP6, RRM2, RAB1A, DAP3, NACA4P, HPCAL1, YWHAG, RPL23A, ANXA5, MELK, NDUFB11, SUCO, SOD1,
PPP1CB, PLIN3, PMAIP1, TAGLN2, LASP1, ALOX5AP, UHMK1, PSMC1, GAPDH, MALAT1, UFD1, CLTC, DUSP22, METRNL, ITGAE, RAC2, H3P6, TXNDC12, GJA1, KCTD12, RAC1, UBE2A, CD63, ARL6IP1, PLEK,
IER3, CST3, PPP2CB, POLR2J, H3-3B, PSMB6, BLVRB, ATP6V0E1, MAP3K20, ELANE

Down-regulated or lower (290):
ISOC1 TUBA1C CUTA SLC25A32 UQCRC2 RPL10A LOC100507328 S100P NCOA4 PPP1CC UBE2F PPP3CA PSPH MTHFD1 NPM1 PTMAP5 ICAM3 CREG1 XPOT ATP5ME AMD1 SUMO2 PKM RPL7 MCM2
LMO2 BEX3 MAD2L1 DEK SLC39A10 RPLP0P6 PLAC8 RPS2 MT1H BASP1 KARS1 BOLA3 TUBA4A CYFIP2 CKS1B MYC RPL41 HINT1 IARS1 ZNG1A MTDH WDR82 CSDE1 KBTBD11 EBPL
CMSS1 MIF HMGN1 RPL36 RPL36A HMGN4 SLC25A5 FBL DEFA4 RPS5 CKAP4 HNRNPR PGM2 GSTP1 ARPC5 DHRS9 RPL29 EIF3D STOML2 PNP PHACTR3 CDV3 YWHAQ SELENOF ALDH18A1
FAM162A EEF1B2 SET UBA2 RPL12 TOMM7 NOP58 AP3S1 LOC100507625 SPCS2P4 CEACAM6 PM20D2 EIF3E TNFAIP8 MS4A3 RUBCNL GTSF1 ATP6V1F PIP4P2 CSTA IMPDH2 NUCLEOLIN FAM216A MT2A CHI3L1
MRPL3 CCNG1 DEFB1 OIP5-AS1 P4HB FDFT1 TUBA1B C1QBP MYCBP2 RPS14P3 ATP5MC1 EIF3CL RPL7A RBBP7 SNRPD2 RBPJ RPL5 AKR7A2 ATIC RNASE2 POGLUT2 MTARC1 SLPI PTMA TMEM123
SDHD C12orf75 GPR160 HSPB1 OAZ1 PPT1 S100A9 SRP72 LOC100505584 MRPL36 GBE1 RPL14 HSPA9 PALM2AKAP2 SF3B5 RPL22L1 ISCU PTDSS1 GGCT ODC1 SERPINB2 BMI1 UBE2E3 IFRD2 BZW2
MZT2A SNX10 SYPL1 FKBP5 TMEM45A RPIA STARD7 LDHB MT1F RPL18AP3 RPL34 RPL26 PCLAF GOLGA8H SLBP SSB DYNLT1 TDRD7 PPIL1 ATP5MC3 GJB2 GYG1 NUDT19 SLC38A1 ATP5PB
PHB2 SRI RPLP0 NORAD UQCRFS1 NAXE CLC GINS1 METTL9 LOC728825 PPA1 SDHAF3 AFG3L2 RAN AK2 RPL6 CBX3 COX5A NME1 BTF3 PSMG1 PARP1 GNB4 CORO1A RPS29
PABPC3 ME2 YWHAB DNAJA1 ACTG1 RPL9 MCM6 TIMCC HDAC1 POLD2 TUBA1A ADD3 MNDA SUMO3 TP53BP2 CAT HSPE1 CCL5 ATP5PD CTSG GALNT7 CSE1L SPCS1 RPL4 MRPL47
GPAT2 MTHFD2 RPL24 BEX1 POLR2G RAB10 S100A8 RPS25 MT1E MT-ND6 RPS3A TXNDC5 DDX39A ILF2 RPL23 COX7A2 ST13 MPO ARPC2 RPS6 TATDN1 UCHL3 H2AZ1 MT1HL1 SPIN4
RPS8 RPL13A MT1G MT1X PRDX6 MIR1244-3 EIF3K NOLC1 PAICS CIAO2A TCP1 ADSL GCSHP5 QARS SIGMAR1 IRS2 RPL3 RFLNB ABCB10 DDX21 MRPL33 OAT MT-CO3 LYZ MICU2
YBX3 LDHA GPI TFRC DBF4 UQCRC1 EMB B4GALT5 LSM4 DUT BTBD1 PYGL MSN PROK2 USP1

Study: GSE15151
